AB-09-PR28_0.1uM
Homo sapiens, Harmonizome dataset NIBR DRUG-seq U2OS MoA Box Gene Expression Profiles

Dose=0.1uM, Tacrine, Acetylcholinesterase Inhibitors;Butyrylcholinesterase Inhibitors targeting ACHE, BCHE, CHRNE (Novartis, 1935)

Link: https://pubchem.ncbi.nlm.nih.gov/compound/1935
Set type: drug perturbation
Association: gene-drug perturbation associations by differential expression of gene following drug perturbation
Measurement: gene expression by RNA-seq

Increased expression (24):
- RPS14 (ribosomal protein S14)
- BLVRB (biliverdin reductase B)
- CCT3 (chaperonin containing TCP1 subunit 3)
- MYL6 (myosin light chain 6)
- RPLP2 (ribosomal protein lateral stalk subunit P2)
- RPS21 (ribosomal protein S21)
- CCT7 (chaperonin containing TCP1 subunit 7)
- RPL35 (ribosomal protein L35)
- CD151 (CD151 molecule (Raph blood group))
- RPS29 (ribosomal protein S29)
- RPL18A (ribosomal protein L18a)
- RPS13 (ribosomal protein S13)
- RPS11 (ribosomal protein S11)
- C19orf33 (chromosome 19 open reading frame 33)
- ARF6 (ARF GTPase 6)
- RPLP1 (ribosomal protein lateral stalk subunit P1)
- ARHGEF40 (Rho guanine nucleotide exchange factor 40)
- MYL2 (myosin light chain 2)
- NONO (non-POU domain containing octamer binding)
- MRPL23 (mitochondrial ribosomal protein L23)
- RPS25 (ribosomal protein S25)
- CRYAB (crystallin alpha B)
- POLR2L (RNA polymerase II, I and III subunit L)
- PHPT1 (phosphohistidine phosphatase 1)

Decreased expression (6):
ARF4 TPGS1 USP19 TMEM50A ZNF740 YY1AP1
